RPL4
Homo sapiens, CM4AI KOLF21J CRISPRi Gene Perturbation Atlas, Harmonizome

Up-regulated genes (507):
AAGAB, ABAT, ABCB4, ABCC8, ABITRAM, ACOT2, ACOX1, ACP3, ACSM3, ACTMAP, ACTR5, ADAM33, ADAMTS5, ADAP2, AGAP5, AKAP19, ANAPC16, ANAPC2, ANKMY1, ANKRD9, ANP32A, APCDD1, ARHGAP18, ARRDC2, ASB16,
ASB2, ASCC3, ASPN, ATF7IP, ATG9A, ATP23, ATP2B1, ATP7A, AVIL, B3GAT1, B3GNT4, BAALC, BAG3, BATF3, BBOF1, BCAN, BCL3, BCO2, BEAN1, BICC1, BICDL2, BIVM, BMF, BMI1, BRINP3,
BRPF1, BTNL2, C10orf95, C16orf46, C17orf100, C1orf74, C4orf51, C9orf78, CACNA2D2, CAMKK1, CAPN13, CAPN15, CAPZA2, CARD14, CATSPER4, CCDC142, CCDC15, CCDC160, CCDC180, CCDC61, CD164L2, CD200R1, CDC42EP1, CDC42EP5, CDH10,
CDK20, CDKL4, CENPP, CEP295, CEP95, CFAP57, CFAP91, CHST1, CIDEB, CIMIP4, CISD3, CLDN1, CMKLR1, CNTFR, COBLL1, COCH, COMMD9, COPG2, COQ6, CORO7, COX14, CPLX1, CPT1C, CRPPA, CRYBB1,
CS, CYLD, CYSRT1, DACT2, DCTD, DCX, DDHD2, DDIAS, DDX6, DENND3, DGKG, DMAC2, DMP1, DNAH1, DND1, DOK1, DPF3, DPY19L2, DPYSL2, DRD3, DUSP18, DUSP26, DYRK3, EBLN2, EFHD1,
EFNA1, EFNB1, EGFL7, EHD2, EIF2B4, EIF2S3, ELOVL1, EMC4, EOMES, EVI2A, F13A1, FAM161B, FAM241A, FAM43A, FAM86B1, FAM8A1, FBF1, FBXO44, FGGY, FHIP2B, FIP1L1, FKBPL, FMNL2, FMO4, FPR1,
FREM3, FZD1, GABRG3, GAL3ST4, GALNT9, GALNTL6, GCKR, GDF15, GET4, GJC3, GNPDA2, GOLGA8H, GPC3, GPN2, GRHL3, GRIK2, GSN, GSTM2, H1-1, H3C2, H4C13, HADHB, HARBI1, HCFC2, HEATR4,
HEYL, HHIPL1, HPSE2, HTR3A, IFIT1, IGF2BP3, IGSF5, IKZF5, IL11, IL17RB, IL6R, IMPA2, IQANK1, IQSEC3, ITGA5, JHY, JRKL, KAT2B, KCNA3, KCNE3, KCNH6, KCP, KCTD12, KCTD16, KCTD8,
KIF21A, KIRREL2, KLHL32, KLK11, KYNU, L1TD1, LAMA3, LARGE1, LDB2, LEP, LGALS14, LGI4, LHX6, LIPG, LIX1L, LRATD1, LRRC37A, LRRC3B, LRRC57, LRRC66, LRRK1, LRRTM2, LRTM1, LTC4S, LYPD6,
LYSMD1, LZIC, MAB21L2, MADCAM1, MANEAL, MANSC1, MASP1, MDC1, MDGA1, MED20, MESP2, MFAP3L, MKX, MLXIPL, MLYCD, MMP11, MMRN2, MNX1, MOGS, MPL, MPZL2, MTHFD2L, MUC12, MYB, MYH3,
NAALAD2, NADK2, NAV1, NDUFAF5, NECAB1, NEFH, NKAIN3, NKPD1, NKX2-4, NLRC4, NME5, NMUR1, NOLC1, NOMO1, NONO, NOP14, NOSTRIN, NOXRED1, NPDC1, NPIPA5, NPIPA9, NPTXR, NREP, NRROS, NUDT10,
NUDT18, NUP188, OC90, ODAD2, OPRD1, OPRM1, OR2A14, OR2F1, OR6A2, OSTF1, OTUB2, PACSIN1, PANO1, PARP3, PARP8, PARP9, PCDH9, PCSK1N, PDCL2, PDXDC1, PHF12, PIAS1, PIP4K2A, PIP5K1A, PITPNC1,
PKIB, PLCB2, PLCXD3, PLEKHB1, PLEKHG2, PLXNC1, PMP22, POF1B, POU2AF3, POU3F4, PPFIBP2, PPM1F, PPM1H, PPM1N, PPP1R13L, PPP1R17, PRAM1, PRICKLE3, PRICKLE4, PRKAB1, PRKCD, PRMT3, PROKR1, PROSER3, PROX1,
PRSS16, PTCHD1, PTPN5, PTPRN, RAB14, RAB24, RAB37, RABGGTA, RAC2, RAG1, RCBTB2, RFX8, RGL2, RGL4, RGS22, RIN1, RIOX1, RNF180, RNF43, RNF6, RORA, RORC, RPGRIP1, RPL18A, RPS6KL1,
RTKN, RTL10, RTL5, RYR2, SAE1, SAMD12, SCAI, SCN2A, SCNN1D, SCUBE3, SEMA6D, SERPINB4, SERTM2, SFR1, SGCZ, SH3BGRL, SHISA2, SIRT7, SLC10A7, SLC16A14, SLC25A10, SLC26A11, SLC26A7, SLC35C1, SLC44A2,
SLC6A11, SLC6A18, SLC7A10, SMAD4, SMAD6, SMAD9, SMARCA1, SMIM1, SMIM10, SMIM38, SNAI2, SNAI3, SNAPC1, SOWAHD, SOX15, SOX9, SPARCL1, SPATA45, SPDYE1, SPMIP2, SPPL3, SPR, SPTB, SQOR, SRM,
SST, ST8SIA2, ST8SIA5, STK26, STRA6, SUZ12, SYBU, SYN3, SYNPO2L, SYT1, SYT10, TAFA1, TAP1, TAS2R19, TBCK, TCEANC, TDRD7, TEP1, TEX11, TFCP2L1, TGFB1I1, THBS2, TM6SF1, TMEM125, TMEM150B,
TMEM154, TMEM176B, TMEM184C, TMEM187, TMEM229B, TMEM238, TMEM25, TMEM26, TMPRSS11E, TNFSF12, TNS2, TOM1L2, TPH2, TRIM68, TRIM72, TRMT2A, TRPV4, TSBP1, TSLP, TSPOAP1, TSSK3, TUBGCP6, UBE2Z, UBXN1, UGP2,
UGT3A1, UPK3BL1, USE1, USH1C, USH1G, USP19, VANGL1, VASH2, VMA12, VSIG1, WDR73, WFDC3, WFIKKN2, WSCD2, XRCC5, XYLT2, YJU2, YWHAE, YWHAG, ZBTB42, ZBTB45, ZBTB7C, ZCCHC10, ZCCHC18, ZCWPW1,
ZDHHC24, ZDHHC8, ZFP92, ZFPL1, ZFYVE16, ZFYVE9, ZNF157, ZNF175, ZNF181, ZNF215, ZNF276, ZNF319, ZNF385D, ZNF414, ZNF419, ZNF485, ZNF550, ZNF563, ZNF600, ZNF610, ZNF622, ZNF697, ZNF747, ZNF777, ZNF792,
ZNF80, ZNF837, ZSCAN1, ZSCAN16, ZSCAN21, ZXDB, ZYG11A
